ARL10
Homo sapiens, CM4AI KOLF21J CRISPRi Gene Perturbation Atlas, Harmonizome

Up-regulated genes (268):
SNED1 PNMA8B IL15RA PTPRQ SCN2A MDGA2 LRFN5 PENK SLC2A2 CSNK2A3 SLC2A9 MARCHF10 TDRD1 NLRP9 CCDC38 TMEM45B FGF16 ZNF304 SYCP2 FAM8A1 ERCC8 SH3GLB2 MYL7 MS4A6E PLCXD3
ADRA1D PSMB3 PRDM16 RSPH4A LANCL3 CNTNAP4 LYVE1 CD8A BLNK C8G GPHA2 MAGI2 LDHC USP26 CCDC163 UNC13C CRYGS SCD5 GRK7 RSPO3 VWA3A FUT6 ZNF831 SLC22A6 PRR20G
TMEM250 IFIT2 HIPK4 FAM177B CLC RSPH6A SPATA22 GRIN3B PCMTD1 SPX MAGEB17 CSDC2 IGFL4 ALOX12B ATP2B3 FAM181B GPR22 SPATA45 ZNF843 HPR GJB1 ZNF34 MAGEB3 GOLGA8K AP1S1
CD300LF PDE6C NUTM2A PBLD GDPD5 AOC1 AGBL1 GABRA2 SAMD7 ADGRG3 OTUD6A SAG THPO EPM2AIP1 LITAF TEX52 SPINK4 GALR2 TRIOBP OVCH2 NXF3 SLC22A24 ECM1 KCNG2 AHSG
TBC1D9 ASH2L SEBOX KCNS1 SLC26A7 VSNL1 GH1 KCNN4 ISL2 PCDHA13 TGM4 MTNR1B S1PR5 TAF6L TCP11L2 NIPAL4 SNTN PPP2R3C RIN1 SCIMP CEBPZ IL22RA2 GPR132 PRPH ALX1
ACSM1 C6 KLHDC8A NT5C1A RLBP1 POC1B-DUSP6 PPP1R13B SPAG6 IL6 EPHX4 MYOZ2 COMP RXFP1 PTGER1 NPIPA7 GPR78 TMEM132E C6orf163 SEC61B PRPF31 LOXHD1 HSD17B8 TEX53 HMX1 GBA3
OR14A2 TSSK3 METTL9 LEKR1 PRRT1 DDX53 ISLR2 LMOD3 SOST DNAH12 CXCR5 CFAP97D2 DND1 TYRO3 RFPL2 C2orf92 CFAP141 CPNE5 ASCL2 SLITRK4 MIEF1 PBOV1 TCL1B VWF PLGLB2
TBX21 GIMAP5 TRIM60 CNOT3 PLK5 TWIST1 RGPD4 ECT2L BTNL2 CYP4B1 MANBA CA6 PRKACA ACTR1A ZDHHC11B TPRX1 ACSS1 TSPAN3 NOX4 TGM1 ANKS4B TNFRSF1B IRX4 INSM1 PER2
IER5L LOC107986837 LYRM9 COPG1 ALDH3A2 FHAD1 MUC5B IKBKG TMEM229A XKR9 SPMIP6 EHF ENPP6 TH PLGLB1 GPRASP3 CD68 MINDY4B CD96 PIWIL3 BEAN1 P2RY13 SLC6A12 P2RY8 EVPLL
TPTE MYL10 TBX22 CASQ1 PRPS1 CCT4 CNGB1 CERS3 TMPRSS4 C1orf141 HES7 LTB FADS6 GNRHR GCDH DCDC2B NFILZ CFAP100 NIF3L1 ROPN1 PPP1R1B AIFM3 SH2D6 HIRA BEX2
EXOC3L1 CFAP161 PCDHGA4 SULT1C3 STAT2 PON2 CD52 TCFL5 TEX36 DIO1 CD151 CYP26B1 MYL3 DGCR6 PDZRN4 SLC17A6 SLC46A1 EDC4
